Gene list: BRD-A32595718_CVF-CSC-7 BRD-A32595718_PC3_6.0_h_10.0_um
Species: Homo sapiens
Database: Harmonizome dataset LINCS L1000 CMAP Signatures of Differentially Expressed Genes for Small Molecules
Set type: small molecule perturbation
Association: gene-small molecule associations by differential expression of gene following small molecule perturbation
Measurement: gene expression by L1000 assay

Increased expression (72):
- 1060P11.3
- AARS1 (alanyl-tRNA synthetase 1)
- ADAMDEC1 (ADAM like decysin 1)
- ARHGEF2 (Rho/Rac guanine nucleotide exchange factor 2)
- ASNS (asparagine synthetase (glutamine-hydrolyzing))
- ATF3 (activating transcription factor 3)
- ATF4 (activating transcription factor 4)
- BASP1 (brain abundant membrane attached signal protein 1)
- BIRC3 (baculoviral IAP repeat containing 3)
- CA2 (carbonic anhydrase 2)
- CCL19 (C-C motif chemokine ligand 19)
- CCL20 (C-C motif chemokine ligand 20)
- CCNB2 (cyclin B2)
- CCNG2 (cyclin G2)
- CD69 (CD69 molecule)
- CDKN1A (cyclin dependent kinase inhibitor 1A)
- CEACAM7 (CEA cell adhesion molecule 7)
- CSTA (cystatin A)
- CTH (cystathionine gamma-lyase)
- CXCL1 (C-X-C motif chemokine ligand 1)
- CXCL2 (C-X-C motif chemokine ligand 2)
- CXCL9 (C-X-C motif chemokine ligand 9)
- CYP51A1 (cytochrome P450 family 51 subfamily A member 1)
- DDIT3 (DNA damage inducible transcript 3)
- DDIT4 (DNA damage inducible transcript 4)
- FADS2 (fatty acid desaturase 2)
- G0S2 (G0/G1 switch 2)
- GADD45A (growth arrest and DNA damage inducible alpha)
- GARS1 (glycyl-tRNA synthetase 1)
- HLA-DQA1 (major histocompatibility complex, class II, DQ alpha 1)
- HMGCS1 (3-hydroxy-3-methylglutaryl-CoA synthase 1)
- IER3 (immediate early response 3)
- IFRD1 (interferon related developmental regulator 1)
- IL6 (interleukin 6)
- INSIG1 (insulin induced gene 1)
- ISG20 (interferon stimulated exonuclease gene 20)
- KLF4 (KLF transcription factor 4)
- LDLR (low density lipoprotein receptor)
- MSMO1 (methylsterol monooxygenase 1)
- MTHFD2 (methylenetetrahydrofolate dehydrogenase (NADP+ dependent) 2, methenyltetrahydrofolate cyclohydrolase)
- MYC (MYC proto-oncogene, bHLH transcription factor)
- NFIL3 (nuclear factor, interleukin 3 regulated)
- NPC1 (NPC intracellular cholesterol transporter 1)
- NRIP1 (nuclear receptor interacting protein 1)
- NUPR1 (nuclear protein 1, transcriptional regulator)
- PDGFRA (platelet derived growth factor receptor alpha)
- PHGDH (phosphoglycerate dehydrogenase)
- PHLDA1 (pleckstrin homology like domain family A member 1)
- PLAT (plasminogen activator, tissue type)
- PLPP3 (phospholipid phosphatase 3)
- PMAIP1 (phorbol-12-myristate-13-acetate-induced protein 1)
- PSAT1 (phosphoserine aminotransferase 1)
- PTGS2 (prostaglandin-endoperoxide synthase 2)
- RHOB (ras homolog family member B)
- SARS1 (seryl-tRNA synthetase 1)
- SCD (stearoyl-CoA desaturase)
- SGK1 (serum/glucocorticoid regulated kinase 1)
- SHMT2 (serine hydroxymethyltransferase 2)
- SLC3A2 (solute carrier family 3 member 2)
- SLC7A11 (solute carrier family 7 member 11)
- SOCS1 (suppressor of cytokine signaling 1)
- SOD2 (superoxide dismutase 2)
- TIPARP (TCDD inducible poly(ADP-ribose) polymerase)
- TLK2 (tousled like kinase 2)
- TNFAIP3 (TNF alpha induced protein 3)
- TPSAB1 (tryptase alpha/beta 1)
- TPSB2 (tryptase beta 2)
- TRIB3 (tribbles pseudokinase 3)
- TSC22D3 (TSC22 domain family member 3)
- WARS1 (tryptophanyl-tRNA synthetase 1)
- XBP1 (X-box binding protein 1)
- YARS1 (tyrosyl-tRNA synthetase 1)

Decreased expression (12):
ADD3 CCND1 CHL1 FMO2 LPL PLBD1 POSTN RAB11FIP1 SORL1 SPINK1 TFAP2B TYRP1
